Organism: Homo sapiens
Source: Enrichr library LINCS L1000 Chem Pert
Set type: genes differentially expressed after treatment with a drug or compound
Resource: https://clue.io/

Up-regulated or higher (108):
- CCDC28A (coiled-coil domain containing 28A)
- FXR1 (FMR1 autosomal homolog 1)
- COBL (cordon-bleu WH2 repeat protein)
- AURKA (aurora kinase A)
- NISCH (nischarin)
- ATP9A (ATPase phospholipid transporting 9A)
- GPM6B (glycoprotein M6B)
- GNE (glucosamine (UDP-N-acetyl)-2-epimerase/N-acetylmannosamine kinase)
- RGS2 (regulator of G protein signaling 2)
- EPAS1 (endothelial PAS domain protein 1)
- TMEM47 (transmembrane protein 47)
- PTK2B (protein tyrosine kinase 2 beta)
- STOM (stomatin)
- SLPI (secretory leukocyte peptidase inhibitor)
- FOXO4 (forkhead box O4)
- FABP4 (fatty acid binding protein 4)
- CDKN1B (cyclin dependent kinase inhibitor 1B)
- HSD17B2 (hydroxysteroid 17-beta dehydrogenase 2)
- PTPRN2 (protein tyrosine phosphatase receptor type N2)
- SPR (sepiapterin reductase)
- PERP (p53 apoptosis effector related to PMP22)
- SLC38A2 (solute carrier family 38 member 2)
- ABCG2 (ATP binding cassette subfamily G member 2 (JR blood group))
- TBC1D15 (TBC1 domain family member 15)
- GNAL (G protein subunit alpha L)
- NNT (nicotinamide nucleotide transhydrogenase)
- HSPA8 (heat shock protein family A (Hsp70) member 8)
- ITPKB (inositol-trisphosphate 3-kinase B)
- SLC27A2 (solute carrier family 27 member 2)
- TSPYL5 (TSPY like 5)
- TSPAN13 (tetraspanin 13)
- ARL6IP1 (ARL6 interacting reticulophagy regulator 1)
- SIK1 (salt inducible kinase 1)
- DNAJC12 (DnaJ heat shock protein family (Hsp40) member C12)
- MAOB (monoamine oxidase B)
- A2M (alpha-2-macroglobulin)
- FAM13B (family with sequence similarity 13 member B)
- HECA (HECA ribonucleoprotein granule regulator)
- BAG3 (BAG cochaperone 3)
- GDPD5 (glycerophosphodiester phosphodiesterase domain containing 5)
- SPARCL1 (SPARC like 1)
- LMO3 (LIM domain only 3)
- CAMK2N1 (calcium/calmodulin dependent protein kinase II inhibitor 1)
- PRG2 (proteoglycan 2, pro eosinophil major basic protein)
- C1QB (complement C1q B chain)
- HSPH1 (heat shock protein family H (Hsp110) member 1)
- HPGD (15-hydroxyprostaglandin dehydrogenase)
- PROM1 (prominin 1)
- YKT6 (YKT6 vesicular SNARE protein)
- GLUL (glutamate-ammonia ligase)
- COL3A1 (collagen type III alpha 1 chain)
- HSD17B6 (hydroxysteroid 17-beta dehydrogenase 6)
- CD163 (CD163 molecule)
- BRD8 (bromodomain containing 8)
- LY6E (lymphocyte antigen 6 family member E)
- GABARAPL1 (GABA type A receptor associated protein like 1)
- LETMD1 (LETM1 domain containing 1)
- SERINC1 (serine incorporator 1)
- COL2A1 (collagen type II alpha 1 chain)
- HSP90B1 (heat shock protein 90 beta family member 1)
- LRRC1 (leucine rich repeat containing 1)
- WFS1 (wolframin ER transmembrane glycoprotein)
- ST13 (ST13 Hsp70 interacting protein)
- ANXA10 (annexin A10)
- AKAP9 (A-kinase anchoring protein 9)
- HSD17B11 (hydroxysteroid 17-beta dehydrogenase 11)
- FAM13A (family with sequence similarity 13 member A)
- SLC2A10 (solute carrier family 2 member 10)
- CEBPD (CCAAT enhancer binding protein delta)
- GAS1 (growth arrest specific 1)
- YIPF3 (Yip1 domain family member 3)
- WFDC1 (WAP four-disulfide core domain 1)
- VDAC1 (voltage dependent anion channel 1)
- IDO1 (indoleamine 2,3-dioxygenase 1)
- ADGRG2 (adhesion G protein-coupled receptor G2)
- MAOA (monoamine oxidase A)
- SLC6A14 (solute carrier family 6 member 14)
- PDCD4 (programmed cell death 4)
- LAMA3 (laminin subunit alpha 3)
- C1orf54 (chromosome 1 open reading frame 54)
- RGS1 (regulator of G protein signaling 1)
- LTF (lactotransferrin)
- TCIM (transcriptional and immune response regulator)
- PTOV1 (PTOV1 extended AT-hook containing adaptor protein)
- ASPM (assembly factor for spindle microtubules)
- ACTG2 (actin gamma 2, smooth muscle)
- CGA (glycoprotein hormones, alpha polypeptide)
- TBC1D8 (TBC1 domain family member 8)
- CANX (calnexin)
- PBX1 (PBX homeobox 1)
- FGFR2 (fibroblast growth factor receptor 2)
- DCN (decorin)
- DDIT4 (DNA damage inducible transcript 4)
- TMSB15A (thymosin beta 15A)
- PAK4 (p21 (RAC1) activated kinase 4)
- MBNL2 (muscleblind like splicing regulator 2)
- HSPA1A (heat shock protein family A (Hsp70) member 1A)
- RARRES1 (retinoic acid receptor responder 1)
- N4BP2L1 (NEDD4 binding protein 2 like 1)
- PIK3R3 (phosphoinositide-3-kinase regulatory subunit 3)
- HSPD1 (heat shock protein family D (Hsp60) member 1)
- PRKX (protein kinase cAMP-dependent X-linked catalytic subunit)
- GOLGB1 (golgin B1)
- B3GNT1
- CITED2 (Cbp/p300 interacting transactivator with ED-rich tail 2)
- BTN3A2 (butyrophilin subfamily 3 member A2)
- GMCL1 (germ cell-less 1, spermatogenesis associated)
- RAP1GAP (RAP1 GTPase activating protein)

Down-regulated or lower (133):
ACLY, ADAM12, ADGRG1, ADM, AK4, AKAP12, ALB, ALDH1A3, AMDHD2, AXL, BHLHE40, BNIP3, CAPN2, CCL2, CCR7, CD24, CDH2, CEP170, CFLAR, COL14A1, COMP, CRABP2, CXCL14, CXCL8, CYP1B1,
CYTH1, DACH1, DENND5A, DLX2, DPYSL3, DUSP5, DUSP6, EGF, EGR1, EIF5A, ELK3, EMP1, ENO1, EPHA2, EPHB2, EREG, ETS1, FABP5, FAM216A, FGFBP1, FOSL1, FZD7, GADD45B, GATA6, GFPT2,
GLS, GNPDA1, GRB10, HACD1, HBEGF, HES1, HMOX2, IER3, IGFBP3, IL32, INHBA, INSIG1, JAG1, JPT1, JUN, KCTD12, KLF10, KLF6, KLF7, LIF, LMCD1, LMNA, LOX, LOXL1, MAMLD1,
MAP1B, MARCKS, MOK, MVP, MYBL1, MYC, NEFL, NFKBIA, NPTX2, NREP, NRG1, PDGFA, PDGFD, PDLIM2, PDZK1IP1, PEA15, PFKFB3, PGAM1, PHLDA1, PHLDA2, PLAT, PLAU, POLD4, RAB32, REG1A,
REG3A, RELB, RRAD, RRAS2, RRS1, S100A2, SEMA3C, SERPINB2, SERPINE1, SERPINE2, SLC2A6, SLC35F2, SNAI2, SOD2, STK10, STK17A, TAX1BP3, TGFA, TGFBI, THBS1, TLE1, TM4SF1, TMCC1, TNC, TNFRSF12A,
TNIP1, TP53I3, TUBB2A, UCHL1, UPP1, VCAN, WT1, ZFP36L1

Gene set: LJP005 HA1E 24H-NVP-AUY922-1.11
